Organism: Mus musculus (genes given as human orthologs)
Source: Harmonizome dataset RummaGEO Drug Perturbation Signatures
Set type: drug perturbation
Association: gene-drug perturbation associations by differential expression of gene following drug perturbation
Measurement: gene expression by RNA-seq

Increased expression (135):
- ADAMTS4 (ADAM metallopeptidase with thrombospondin type 1 motif 4)
- APBB1 (amyloid beta precursor protein binding family B member 1)
- ARFGAP3 (ARF GTPase activating protein 3)
- ARHGEF39 (Rho guanine nucleotide exchange factor 39)
- ASPM (assembly factor for spindle microtubules)
- B4GALT3 (beta-1,4-galactosyltransferase 3)
- B4GALT4 (beta-1,4-galactosyltransferase 4)
- BAHD1 (bromo adjacent homology domain containing 1)
- BIRC2 (baculoviral IAP repeat containing 2)
- BMAL1 (basic helix-loop-helix ARNT like 1)
- BTRC (beta-transducin repeat containing E3 ubiquitin protein ligase)
- CAMKK1 (calcium/calmodulin dependent protein kinase kinase 1)
- CAMSAP2 (calmodulin regulated spectrin associated protein family member 2)
- CAPN11 (calpain 11)
- CBY1 (chibby 1, beta catenin antagonist)
- CCDC85C (coiled-coil domain containing 85C)
- CDKN1B (cyclin dependent kinase inhibitor 1B)
- CDKN3 (cyclin dependent kinase inhibitor 3)
- CENPA (centromere protein A)
- CFAP418 (cilia and flagella associated protein 418)
- CHMP2B (charged multivesicular body protein 2B)
- CHST15 (carbohydrate sulfotransferase 15)
- COL4A1 (collagen type IV alpha 1 chain)
- COL6A6 (collagen type VI alpha 6 chain)
- CTNNA2 (catenin alpha 2)
- DDX59 (DEAD-box helicase 59)
- DGUOK (deoxyguanosine kinase)
- DLK1 (delta like non-canonical Notch ligand 1)
- EBPL (EBP like)
- EFEMP1 (EGF-like fibulin extracellular matrix protein 1)
- FABP3 (fatty acid binding protein 3)
- FAM117B (family with sequence similarity 117 member B)
- FAM131A (family with sequence similarity 131 member A)
- FAM171B (family with sequence similarity 171 member B)
- FBH1 (F-box DNA helicase 1)
- FBXO9 (F-box protein 9)
- FGD1 (FYVE, RhoGEF and PH domain containing 1)
- FOXO4 (forkhead box O4)
- GRIA1 (glutamate ionotropic receptor AMPA type subunit 1)
- GRID2 (glutamate ionotropic receptor delta type subunit 2)
- HSPA1A (heat shock protein family A (Hsp70) member 1A)
- IFT56 (intraflagellar transport 56)
- IFT70B (intraflagellar transport 70B)
- IFT81 (intraflagellar transport 81)
- IL17RD (interleukin 17 receptor D)
- IMPACT (impact RWD domain protein)
- IQCC (IQ motif containing C)
- IRGQ (immunity related GTPase Q)
- KCTD7 (potassium channel tetramerization domain containing 7)
- KEAP1 (kelch like ECH associated protein 1)
- KIFBP (kinesin family binding protein)
- KLHL25 (kelch like family member 25)
- KLHL8 (kelch like family member 8)
- KLK11 (kallikrein related peptidase 11)
- LDHB (lactate dehydrogenase B)
- LHX6 (LIM homeobox 6)
- LHX8 (LIM homeobox 8)
- LIN37 (lin-37 DREAM MuvB core complex component)
- MAB21L2 (mab-21 like 2)
- MAF1 (MAF1 negative regulator of RNA polymerase III)
- MAGEE1 (MAGE family member E1)
- MAP1A (microtubule associated protein 1A)
- MEOX1 (mesenchyme homeobox 1)
- MEST (mesoderm specific transcript)
- MGAT3 (beta-1,4-mannosyl-glycoprotein 4-beta-N-acetylglucosaminyltransferase)
- MKX (mohawk homeobox)
- MSX1 (msh homeobox 1)
- MTMR11 (myotubularin related protein 11)
- MVD (mevalonate diphosphate decarboxylase)
- MYH10 (myosin heavy chain 10)
- NACC2 (NACC family member 2)
- NDUFA11 (NADH:ubiquinone oxidoreductase subunit A11)
- NMBR (neuromedin B receptor)
- NNT (nicotinamide nucleotide transhydrogenase)
- NRK (Nik related kinase)
- OGT (O-linked N-acetylglucosamine (GlcNAc) transferase)
- PAX3 (paired box 3)
- PAX7 (paired box 7)
- PIF1 (PIF1 5'-to-3' DNA helicase)
- PIGC (phosphatidylinositol glycan anchor biosynthesis class C)
- PIGG (phosphatidylinositol glycan anchor biosynthesis class G (EMM blood group))
- PIK3C2B (phosphatidylinositol-4-phosphate 3-kinase catalytic subunit type 2 beta)
- PIK3R3 (phosphoinositide-3-kinase regulatory subunit 3)
- PLAG1 (PLAG1 zinc finger)
- PNRC2 (proline rich nuclear receptor coactivator 2)
- POU3F3 (POU class 3 homeobox 3)
- PRDM15 (PR/SET domain 15)
- PRTG (protogenin)
- PURG (purine rich element binding protein G)
- RAPGEF3 (Rap guanine nucleotide exchange factor 3)
- RDM1 (RAD52 motif containing 1)
- RGMA (repulsive guidance molecule BMP co-receptor a)
- S100PBP (S100P binding protein)
- SAPCD2 (suppressor APC domain containing 2)
- SCARA3 (scavenger receptor class A member 3)
- SCRN1 (secernin 1)
- SELENOO (selenoprotein O)
- SLC38A7 (solute carrier family 38 member 7)
- SOSTDC1 (sclerostin domain containing 1)
- SPON2 (spondin 2)
- STEAP3 (STEAP3 metalloreductase)
- TCTA (T cell leukemia translocation altered)
- TECPR2 (tectonin beta-propeller repeat containing 2)
- THAP2 (THAP domain containing 2)
- THAP3 (THAP domain containing 3)
- TIPE1 (TNF alpha induced protein 8 like 1)
- TMCO6 (transmembrane and coiled-coil domains 6)
- TMEM126B (transmembrane protein 126B)
- TMEM186 (transmembrane protein 186)
- TMEM276 (transmembrane protein 276)
- TRIM46 (tripartite motif containing 46)
- TSLIG2 (tRNA splicing ligase complex subunit 2)
- TSPYL5 (TSPY like 5)
- TTC3 (tetratricopeptide repeat domain 3)
- UEVLD (UEV and lactate/malate dehyrogenase domains)
- UNKL (unk like zinc finger)
- WDFY1 (WD repeat and FYVE domain containing 1)
- WDSUB1 (WD repeat, sterile alpha motif and U-box domain containing 1)
- WNT5A (Wnt family member 5A)
- ZBTB7B (zinc finger and BTB domain containing 7B)
- ZKSCAN7 (zinc finger with KRAB and SCAN domains 7)
- ZMYM3 (zinc finger MYM-type containing 3)
- ZNF2 (zinc finger protein 2)
- ZNF217 (zinc finger protein 217)
- ZNF235 (zinc finger protein 235)
- ZNF260 (zinc finger protein 260)
- ZNF467 (zinc finger protein 467)
- ZNF48 (zinc finger protein 48)
- ZNF512 (zinc finger protein 512)
- ZNF583 (zinc finger protein 583)
- ZNF605 (zinc finger protein 605)
- ZNF629 (zinc finger protein 629)
- ZNF775 (zinc finger protein 775)
- ZSCAN20 (zinc finger and SCAN domain containing 20)
- ZSWIM3 (zinc finger SWIM-type containing 3)

Decreased expression (97):
- ABCC4 (ATP binding cassette subfamily C member 4 (PEL blood group))
- ABL2 (ABL proto-oncogene 2, non-receptor tyrosine kinase)
- AFF1 (ALF transcription elongation factor 1)
- ANGPTL7 (angiopoietin like 7)
- ARAP2 (ArfGAP with RhoGAP domain, ankyrin repeat and PH domain 2)
- ARID5A (AT-rich interaction domain 5A)
- AS3MT (arsenite methyltransferase)
- ASTE1 (asteroid structure-specific endonuclease 1)
- BDH2 (3-hydroxybutyrate dehydrogenase 2)
- BMP5 (bone morphogenetic protein 5)
- BTG2 (BTG anti-proliferation factor 2)
- C21orf91 (chromosome 21 open reading frame 91)
- CCBE1 (collagen and calcium binding EGF domains 1)
- CCNL1 (cyclin L1)
- CD80 (CD80 molecule)
- CFB (complement factor B)
- CHIC2 (cysteine rich hydrophobic domain 2)
- CHSY3 (chondroitin sulfate synthase 3)
- CIART (circadian associated repressor of transcription)
- COL9A1 (collagen type IX alpha 1 chain)
- COQ10B (coenzyme Q10B)
- CREB5 (cAMP responsive element binding protein 5)
- CROCC2 (ciliary rootlet coiled-coil, rootletin family member 2)
- CSN2 (casein beta)
- CSRNP1 (cysteine and serine rich nuclear protein 1)
- DYRK4 (dual specificity tyrosine phosphorylation regulated kinase 4)
- ELF3 (E74 like ETS transcription factor 3)
- ELK4 (ETS transcription factor ELK4)
- ENPP2 (ectonucleotide pyrophosphatase/phosphodiesterase 2)
- FASTKD3 (FASTK mitochondrial RNA regulator 3)
- FOXP1 (forkhead box P1)
- GBX2 (gastrulation brain homeobox 2)
- GDF15 (growth differentiation factor 15)
- GDF6 (growth differentiation factor 6)
- GPC1 (glypican 1)
- GPX2 (glutathione peroxidase 2)
- ID1 (inhibitor of DNA binding 1)
- INO80 (INO80 complex ATPase subunit)
- INSIG1 (insulin induced gene 1)
- ITIH2 (inter-alpha-trypsin inhibitor heavy chain 2)
- JUNB (JunB proto-oncogene, AP-1 transcription factor subunit)
- KCNAB2 (potassium voltage-gated channel subfamily A regulatory beta subunit 2)
- KCNJ11 (potassium inwardly rectifying channel subfamily J member 11)
- KDM6A (lysine demethylase 6A)
- KLHL21 (kelch like family member 21)
- LCT (lactase)
- MAPKAPK2 (MAPK activated protein kinase 2)
- MAPKAPK3 (MAPK activated protein kinase 3)
- MDM2 (MDM2 proto-oncogene)
- MROH2A (maestro heat like repeat family member 2A)
- MUC16 (mucin 16, cell surface associated)
- NDRG1 (N-myc downstream regulated 1)
- NR1D2 (nuclear receptor subfamily 1 group D member 2)
- NR4A1 (nuclear receptor subfamily 4 group A member 1)
- NT5E (5'-nucleotidase ecto)
- OGA (O-GlcNAcase)
- PABPC1L (poly(A) binding protein cytoplasmic 1 like)
- PAFAH1B2 (platelet activating factor acetylhydrolase 1b catalytic subunit 2)
- PARP3 (poly(ADP-ribose) polymerase family member 3)
- PDE4B (phosphodiesterase 4B)
- PGBD5 (piggyBac transposable element derived 5)
- PIDD1 (p53-induced death domain protein 1)
- PKD1L1 (polycystin 1 like 1, transient receptor potential channel interacting)
- PLK2 (polo like kinase 2)
- POLR3D (RNA polymerase III subunit D)
- PPP1R10 (protein phosphatase 1 regulatory subunit 10)
- PPP1R15A (protein phosphatase 1 regulatory subunit 15A)
- PRKCG (protein kinase C gamma)
- PRTN3 (proteinase 3)
- RAB44 (RAB44, member RAS oncogene family)
- ROBO1 (roundabout guidance receptor 1)
- RPL29 (ribosomal protein L29)
- RXRG (retinoid X receptor gamma)
- SACK1F (scaffolding CK1 anchoring protein F)
- SECISBP2 (SECIS binding protein 2)
- SIK1 (salt inducible kinase 1)
- SIRT1 (sirtuin 1)
- SLC30A1 (solute carrier family 30 member 1)
- SLC7A11 (solute carrier family 7 member 11)
- SPRTN (SprT-like N-terminal domain)
- SPTB (spectrin beta, erythrocytic)
- STAMBPL1 (STAM binding protein like 1)
- STMN4 (stathmin 4)
- TAF7 (TATA-box binding protein associated factor 7)
- TBX22 (T-box transcription factor 22)
- TGM5 (transglutaminase 5)
- TIPARP (TCDD inducible poly(ADP-ribose) polymerase)
- TMEM154 (transmembrane protein 154)
- TMEM254 (transmembrane protein 254)
- TMPRSS7 (transmembrane serine protease 7)
- TNFAIP3 (TNF alpha induced protein 3)
- TNFRSF21 (TNF receptor superfamily member 21)
- TNFSF11 (TNF superfamily member 11)
- UBE2R2 (ubiquitin conjugating enzyme E2 R2)
- VDR (vitamin D receptor)
- VEGFA (vascular endothelial growth factor A)
- ZBTB2 (zinc finger and BTB domain containing 2)

Gene list: GSE67266_2_v_4_etoposide_mouse
wt eto 1h rep etoposide (20µm) replicate /variation vs mk2/2 ko mock 6h rep mock/dmso replicate /variation mk2/3 (RummaGEO, )
Study: GSE67266
Link: https://rummageo.com/term-search?q=GSE67266
